# EFCAB6

Organism: Homo sapiens
Source: CM4AI KOLF21J CRISPRi Gene Perturbation Atlas, Harmonizome

Up-regulated genes (266):
ABCB11, ABCB4, ABTB2, ACAD9, ACAT2, ACOT6, ADAM20, ADAP1, ADRB2, ADTRP, AFM, AIMP2, ALKBH3, ASAP3, AWAT1, AZGP1, BATF, BDKRB2, BHLHA15, BPIFB3, BRPF1, C12orf71, C16orf86, C1orf105, C20orf204,
C22orf42, C2CD4B, C4BPA, CACNG3, CAPSL, CASKIN1, CATSPERZ, CBX8, CBY2, CCDC63, CCDC87, CCR6, CD1D, CD300A, CD68, CDHR5, CDK14, CERKL, CFAP157, CHD2, CHRFAM7A, CHRND, CIB3, CLEC20A, CNOT12,
CNTN6, CPQ, CRB1, CRCP, CSRNP1, CST11, CSTL1, CXorf58, CYB561, CYP2J2, CYP4B1, DEPP1, DHRS9, DLX3, DNAJC16, DND1, DRC12, DRD2, DSG1, ECD, EFCAB3, ELK3, ENTHD1, EP400, ERV3-1,
ESPNL, F2, F8A1, FAAP20, FABP12, FABP6, FAM167A, FAM219B, FAM240C, FGR, FRMD7, FYN, GARIN6, GFRA3, GNG8, GNL3, GNLY, GNPTAB, GOLGA6L7, GPR68, GSDMC, GTF2A1L, GTSF1, H4C1, HBA2,
HES2, HES3, HIGD2B, HLX, HPRT1, HSPA1L, HTR2A, HTR3E, IFNLR1, IL12A, IL17RD, IL22RA1, IL31RA, IL5RA, INHBA, IRX3, IRX5, ISLR2, ITGA8, ITGB3, IZUMO3, JAML, KCNC2, KCNJ2, KCNJ4,
KCNRG, KIF12, KISS1, KLK6, KPNA7, KRT72, KRTAP13-4, LDHD, LDLRAD2, LILRA4, LOC124903233, LRRC20, LRRC61, LRRC66, LST1, LVRN, MAGEA2, MAGEB1, MCIDAS, MGAM, MISP, MLANA, MPIG6B, MPP4, MPZL2,
MRLN, MROH6, MS4A4A, MUC1, MUC5B, MXRA8, NAPSA, NCAPG2, NET1, NHLRC1, NMBR, NPTN, NR4A2, NRXN3, OCIAD1, OMD, OR14A2, OR2A7, OR52N5, PAK3, PCDHA8, PCMTD1, PDCD1, PDZD9, PIK3C2G,
PKDREJ, PKN3, PLA2G10, PLB1, PLD1, POLN, POTEF, POTEJ, PPARGC1B, PRDM8, PRG3, PROX2, PRRC1, PSME4, PTPRH, PYHIN1, R3HDML, RAD51AP2, RERGL, RNASE9, RNF39, RPEL1, RPRM, RTL5, SAG,
SDS, SERPING1, SFTA2, SFTPB, SIGLEC15, SINHCAF, SIRPD, SLC22A11, SLC25A41, SLC39A3, SLC45A1, SLC51B, SLC6A3, SLFN12L, SMIM13, SMIM18, SOSTDC1, SOX10, SPACA3, SPDYE2, SPHKAP, ST18, SULT1A4, SUN3, SVOP,
TAAR1, TCF21, TEKT2, TEX29, TEX52, TEX53, TF, TFEC, TGFB1, THBD, THSD1, THTPA, TLCD1, TLR7, TMEM132C, TMEM17, TMEM254, TMEM270, TMPRSS12, TNFAIP3, TPRX1, TRIM32, TRPM8, TSGA10, TSGA10IP,
TTC39B, TTLL10, TWIST1, TXNDC2, UBE2L5, UBE2U, UNC13C, UNC93A, USP10, USP26, VIPR1, WNT8A, YTHDF3, ZFP28, ZNF213, ZNF678
